# Mapk14 KD mouse GSE7342 sample 560

Organism: Mus musculus
Source: Enrichr library Gene Perturbations from GEO
Set type: genes differentially expressed after knockdown, knockout, mutation or overexpression of the named gene
Resource: http://www.ncbi.nlm.nih.gov/geo/

Up-regulated or higher (404):
0710001D07Rik 1300002E11Rik 1700009J07Rik 1700023H06Rik 2210016H18Rik 2310014F06Rik 2310050P20Rik 2610027K06Rik 2900019E01Rik 3300002I08Rik 4732423E21Rik 4931429P17Rik 5830405M20Rik 5930405F01Rik 6330415B21Rik 6430537K16Rik 6720422M22Rik 6720475J19Rik 9530086O07Rik A630001G21Rik A730054J21Rik A930010G16Rik Abcb11 Abi3bp Acta1
Actc1 Actn2 Adamdec1 Adamts15 Adamts20 Adamts6 Adgrb2 Adh1 Agrp AI043046 AI605517 AI661323 Akr1b7 Aldh1a2 Aldh9a1 Alx3 Ano1 Apobec1 Apoc4 Apol11b Aqp1 Arhgdig Asb1 Astn1 Atp10d
Atp1b2 AW011738 B130021B11Rik B3gnt5 B4galnt4 Bbs9 BC051142 Bend5 Bmp4 Bmper Bnc2 Bpgm C030034E14Rik C130075A20Rik C1qtnf3 C1qtnf4 C430042M11Rik C8b C9 Ca3 Cacna1g Cacnb3 Calml4 Cav1 Ccdc80
Ccr8 Ccrl2 Cd1d1 Cd200 Cdc50b Cdh11 Cep250 Cfap119 Cfap300 Clip3 Clmp Cmpk2 Cntn3 Cntnap2 Col11a1 Col12a1 Col26a1 Col3a1 Col5a2 Col6a3 Col8a2 Corin Cpe Cpt1a Crabp1
Crabp2 Crip1 Crlf1 Csf2rb2 Cthrc1 Ctsk Cyp2d26 D15Wsu126e D2hgdh D430019H16Rik Dapk2 Ddr2 Ddx3y Dkk2 Dnaja4 Dnm3os Dpysl3 Dusp14 Dusp16 Dusp8 Ebf2 Ednra Efemp1 Egfl6 Eif2s3y
Emp1 Epb41l3 Epha3 Ern2 Fabp4 Fabp7 Fads3 Fam110c Fam171b Fam177a Fam220a Fap Fas Fbn2 Fbp1 Fbxw5 Fhl1 Flrt2 Fmr1nb Fn3krp Fos Foxc1 Foxg1 Fstl1 Fxyd6
Fzd2 Gabra4 Gabrp Gadd45a Gadd45g Gas1 Gc Gbp7 Gcg Gdf10 Gdf3 Gdpd3 Gk5 Gli2 Glrx Gm20161 Gm9706 Gpr155 Gpx8 Grap2 Gsta3 Gulp1 H2ac25 H2bc18 H2bc27
Hdac11 Hephl1 Hey2 Hmgn3 Hoxa5 Hoxa9 Hoxc4 Hoxc5 Hoxc8 Hoxd4 Hspb1 Htra1 Hycc2 Id4 Ier3 Ifit1 Ift70b Igf1 Igfbp2 Igfbp5 Il18 Il33 Irx3 Isg15 Islr
Itgb7 Jun Kbtbd3 Kcna5 Kcnj8 Kcnq1ot1 Kdelr3 Kdm5d Kif26b Klf4 Klf6 Klhl17 Klhl40 Klhl41 Krt19 Lefty1 LHFP Tbx1 LOC100505027 LOC100505088 LOC552876 Lox Lrat Lrrc17 Lrrc39
Lrrn1 Lsm8 Fez1 Mab21l1 Mab21l2 Macroh2a2 Map2k6 Ebf3 Mblac2 Mbnl1 Mdk Meis2 Mex3b Mfap4 Mfsd12 Mgp Mir100hg Mir99ahg Mmel1 Mmp11 Mmp2 Mpped2 Mrc2 Mxi1 Myh3
Myh8 Myl1 Mylip Mymk Myog Naalad2 Ndnf Neat1 Neb Negr1 Nphp3 Nrep Nrn1 Nudt18 Nynrin Ociad2 Ogn Olfml1 Osbpl5 Osm P4ha2 Pagr1a Pak6 Parm1 Pcdh18
Pcdhb17 Pdgfa Pdgfc Pdgfra Pdgfrl Pdlim4 Pdpn Pgm5 Pikfyve Pitx2 Pkhd1l1 Pkia Plaat3 Pld3 Plin3 Pls3 Pogk Ppp2r2b Mbp Prickle2 Prnp Prss35 Prxl2b Ptn Pwwp3b
Qpct Rab30 Rab33a Rbm44 Rbms3 Rgs5 Rhoq Rhox5 Rnf150 Rnf227 Ror1 Rsad2 Rsph9 Rtl3 S1pr3 Samd4 Sbk1 Scara3 Scube3 Selenbp1 Sema3c Septin4 Serpine2 Sertad4 Sfrp1
Sfrp2 Sgcd Spp1 Sgpp2 Shisa4 Shisa7 Shtn1 Slc15a2 Slc18a2 Slc23a1 Slc3a1 Slc66a3 Slit2 Slitrk5 Smarcd3 Smim48 Snai2 Sncaip Sod3 Sowaha Sox11 Sparcl1 Spata2l Spin4 Ssbp2
Stk25 Sulf1 Sulf2 Tac2 Tagln Tbx2 Tceal7 Tekt2 Tenm4 Tg Tgfb2 Tgfb3 Tifa Timd2 Timp2 Tll1 Tmem119 Tmem132c Tmem223 Tmem45a Tmem71 Tmtc2 Tnfrsf13c Tnfrsf14 Tnnc2
Tpbg Trgv3 Trgv4 Trim15 Trim17 Trps1 Tshz3 Tspyl3 Tspyl4 Tubb2a-ps2 Tubb2b Tubb3 Tulp2 Twist1 Twist2 Uty Vash2 Vcan Wasf1 Wdr7 Wif1 Ypel4 Zfhx4 Zfp386 Zfp462
Zfp503 Zfp704 Zfp983 Zim1

Down-regulated or lower (196):
Npy, F2rl2, C76876, Csta2, Padi2, Sowahb, Hbb-bh1, Src, S100a9, Tmem87a, Irgm2, Depdc1a, Prg2, Agxt, Mageb2, Serpinb2, Mogat1, Lin28a, Gm4274, Ankrd1, Tex12, A130004G07RIK, Nr2f1, Rragd, Ctse,
Csrp3, Mlf1, Tnfsf14, Hypk, Thg1l, Gfi1, 1810013D15Rik, Cfap57, Zfp11, Slc35d3, Zfp667, Cdiptos, Ifi211, 3110009E18Rik, Spi15, 9430002A10Rik, Tnnt2, Xlr4b, C230037L18Rik, Il12a, Vrk2, Cstad, Ifna4, Zfp982, Rbm45,
Ftcd, LOC100503793, Bmp8a, Cenpk, Rab44, Gna15, Blk, Tlr1, Nppa, Zfp994, Slc16a12, Olfm4, BC048546, Pglyrp1, Hdc, Naip2, Nxpe2, Cercam, Fli1, Foxh1, Gm8709, Gcnt1, Mup7, Sh3yl1, Bex6,
A030001D16Rik, Fshb, Myom1, Prtn3, Casp4, Tnni3, 4933405O20Rik, Ear12, Pclaf, Cecr2, Plac8, Ms4a3, Epx, Pbld1, Ifi202b, Slc44a4, Exd1, D030056L22Rik, Actrt1, Gm829, AW495222, Smpx, Zp3, Pik3r5, 5730407M17Rik,
Ugt1a10, Ap1s3, Lrp11, 9330161A08RIK, Coxfa4l2, Nkx2-5, Casq1, Afap1l1, Ifitm6, Flicr, Redrum, Meiob, Artn, Entpd8, Phlda3, Pm20d1, Stfa3, Cd5l, Zfp229, Tmem184a, Serpinb1a, H2bc21, Zfp979, Zfp942, H2-T3,
Ccne2, Mroh4, Krtap5-4, Fcnb, Cyp2c70, 4933404O12Rik, 5730414N17Rik, Myl7, Zfp600, 9430027B09Rik, Naip5, Riok2, Slc6a20a, St8sia3, Pdzk1ip1, AI661384, Hsd11b2, 1110032F04Rik, Arsk, C79240, Zc3h12d, Rpl39l, Slf1, E130116L18Rik, Elane,
A030007N12Rik, BC100530, Ift140, Rnf17, Dcaf12l1, 7030407E18Rik, Mybpc3, BC028789, Tgfb1, Xist, Myh6, Cap1, Sult1e1, Astl, 5730493B19Rik, Prune2, Gt(ROSA)26Sor, AU022855, Sirt1, Irag1, Chst5, Mapk14, Mgat5b, 2210019G11Rik, Vnn3,
Isx, Wfdc17, C4bp, Camp, Chac2, Acyp2, Pttg1, AU021001, Chac1, Gm16316, 5330406M23Rik, AI506816, Shpk, Ear2, S100a8, Klhl14, Pmaip1, Ifi205, Lyz2, Cxcr5, Stfa2l1

Study: GSE7342
